Gene list: BRD-K08650286
Species: Homo sapiens
Database: Harmonizome dataset LINCS L1000 CMAP Chemical Perturbation Consensus Signatures
Set type: small molecule perturbation
Association: gene-small molecule associations by differential expression of gene following small molecule perturbation
Measurement: gene expression by L1000 assay

Increased expression (232):
PLXNA3, PGAP1, RPL23A, OR7E14P, NOS3, CHST3, RPL31, RPS23, RPL41, CYB5R2, RPS4X, RIPOR1, PLEKHA6, NFATC2IP, ALX3, GPR161, SLC19A3, TNFAIP1, CLEC16A, RPLP0, OPLAH, RPL30, ATP2B2, CCDC134, PCDHA9,
CRTC1, ARHGEF11, EFNB3, ADGRG1, ERC2, ROPN1B, PDE3B, WNT10B, PLIN1, TLK1, PEX26, LMO1, CLN3, IL17RC, SLC29A1, SHANK1, SACK1E, MAN2C1, CCN2, PAX6, PLCB2, LRFN3, MIEF1, PMEPA1, CHPF2,
PDGFB, GATA4, SOX4, TBC1D22A, OR7A10, ADAM15, DENND5B, RPS15, PGAP6, GADD45G, ABCC1, CAMK4, MELTF, SPTBN2, SIN3B, RPS27, CEP68, SOX2, CAMK1D, PCDHA5, PLCL2, LDLR, SGSM2, HOOK2, SYNE2,
TTLL3, PLEKHS1, TCP11L1, PSKH1, APBB3, RPS18, GPRC5B, PLEC, AMDHD2, SLC7A6, GCNT3, INSRR, PAK6, RTN4, KDELR3, FAM222B, ATAT1, OBSL1, DPYSL3, CTSZ, ITGA10, POLR3E, DNAJC22, DGKA, COL5A3,
ARHGAP4, FBXO41, TNK2, SRR, SREBF1, MCCC2, UTRN, UNC119, PACS2, TMEM131, RBM4, GRB14, PDE11A, RUSF1, P2RY4, CSGALNACT1, DMP1, ZBTB7B, ALPP, UPK1B, CLCN2, CNMD, KCNN4, ADIPOQ, RPS13,
GSTM2, SLC8B1, FAM168B, TTC3, MARK2, ZNF821, SSTR2, FEZ2, TFF2, SH3BP2, CCL1, CFL1, CASP6, ACE, PIDD1, RPL32, MUS81, WIZ, FLNB, SLC4A3, SMAD6, VPS54, GRAMD1B, ADAMTSL2, NDUFS2,
MLH1, NGF, OCM2, EYA2, TMPRSS2, ALOX12B, MYO5C, SIX6, EFS, MUTYH, COL11A2, CIDEC, ITPK1, ZNF276, LCAT, SLC6A4, HOXB13, EDC3, PRR36, MYO7B, STEAP3, AACS, DPYSL2, SPMAP2, EIF5B,
TTC19, PLK3, DMWD, IDUA, BCKDK, SERINC5, UBE2E3, ELN, RING1, UBE2G2, HERC2P3, AP1B1, HAPLN1, OR7A17, TMEFF1, PILRB, EGLN3, SPG11, PPARG, PML, TRAPPC10, PGK1, ID2, SLC4A2, SLC13A2,
MAK, FER, LEP, KIF21B, GLI2, H2AZ2, FSTL3, THBS3, ITSN1, ZC4H2, ACOT11, TBC1D1, IVD, TRABD, MAP2, JOSD1, STAT3, SCMH1, STX2, CORO2A, PACS1, TYRO3, KCNAB3, SBNO2, BICD1,
TAOK2, TAF6L, BCLAF1, GPD1, PDIA5, RPGRIP1, GABBR1

Decreased expression (239):
MMP1, PTTG1, GATA2, ATP5ME, CASP1, TMEM258, H2BC12, PRSS23, HERC6, ASMTL, PAX8, CYP7B1, IFIT5, IFIT1, CNGB3, UQCR11, ST6GALNAC2, PCP4, DEPDC1, SUPT4H1, OR7E24, C2CD2, KIT, KCNJ15, AMOT,
ATOX1, LYN, SLIRP, TRPV5, MNDA, KCNE4, DUOX2, GPR18, SCGB1D1, CDH3, PRUNE1, CNR2, INCENP, COX17, GATA3, CUL5, JCHAIN, ELOB, SPINK4, TRMT112, PTTG3P, MMP3, MRPL44, DPM3, SAP18,
MRPL22, BCL2A1, LST1, RTF2, FOXN2, HLA-F-AS1, VPS11, ABCC5, GPER1, SNRPF, MMP27, GRM5, PHGDH, MMP7, LSM7, DYNLRB1, LIPG, MRAP, UCHL3, PFDN4, THYN1, HBBP1, KIR2DS4, CASQ2, IFI6,
PEF1, KLHL29, VCPIP1, PTPN22, IFIT3, IL33, NDUFA3, PCSK2, OTUD3, MRPL40, LATS1, YOD1, COX6B1, ARMC9, GRM6, TBK1, AURKA, CSN3, LY86, CARTPT, ADCY9, CCL21, RAB38, SNRNP40, VTI1B,
CSN1S1, DNASE1L3, PRKAB2, NDUFA1, ERLIN1, CHIA, RNLS, CPNE1, TFAM, FLT3, H2AX, DNAJC3, IFIT2, SELP, SAMSN1, IL3, UTP20, ATP5MG, PPP4R2, CCL4, REN, SLC34A1, BIN2, REG1B, DLGAP5,
POLR2C, RLIG1, POM121L2, TMX2, ENTPD1, UBE2C, ARID4A, S100A9, CORO1A, DIABLO, TBC1D29P, TRIM48, IL1RN, FLRT3, SERPINI1, RPA3, CPQ, DCTN3, PTPRC, ABI3BP, ANO3, UBE2S, UQCR10, PLEK, NDN,
CFAP70, IFI44, BCL7B, LINC00652, COPS7A, LOC100130331, TFPI, CXCL13, NDST4, SELE, SLC45A2, S100A8, MYO1F, DYNLL1, ITGB3BP, VDAC3, EAF2, SNRPD2, NPVF, CSE1L, RANBP17, ACSL5, ULBP1, IFI44L, PTEN,
UNC5C, RNF43, IRF9, SF3B5, COX6A1, HSPA2, IFI27, RSAD2, COX8A, CCL20, RALY, EPOR, ATP5MJ, TRIM23, ASCL3, LPAR6, OAS2, IL2RB, KCNJ14, PACC1, FAU, USPL1, EGOT, DPF2, DEFA5,
SPEN, TENT5C, SERPINB4, LSM4, RTP4, OR7C1, RPP30, F2RL2, IFITM1, PTPRN2, POLR2L, BABAM1, TRPC3, MEFV, ABCB6, SMPX, LINC00588, BANK1, GUCY1A1, MYOD1, MRPS15, MAP3K8, SCAND1, C3, CXCL6,
NDUFB1, ATG10, ZNF345, RALGPS2, CD320, RNASEH2B, MYF6, SPTA1, POLR1D, MEGF9, MX1, AZI2, HBZ, XAF1
